Organism: Mus musculus
Source: Enrichr library RNAseq Automatic GEO Signatures Mouse
Set type: genes differentially expressed between conditions of a GEO RNA-seq study

Up-regulated or higher (250):
1110065P20Rik, AB124611, Acss2, Ada, Adam23, Adh7, Agpat3, AI467606, Alkbh2, Alyref2, Ank1, Ano8, Anxa6, Ap1m1, Arhgap21, Arhgef18, Arhgef5, Armc6, Arpc1a, Asb2, Atp8a1, AU040320, Avl9, BC029722, Borcs8,
Brme1, Ca2, Cacna1a, Calm3, Ccdc194, Ccdc28b, Ccl7, Ccm2, Ccr5, Cd300ld4, Cd53, Cd55, Cd83, Cdc42se1, Cdk14, Cdon, Cfdp1, Cfp, Chac1, Chd3, Chmp1b2, Ciapin1, Clip2, Cndp2, Cnnm4,
Cox14, Cpne8, Cpq, Csf3r, Cttn, Cyp39a1, Ddit3, Def8, Dera, Derl1, Dhrs11, Dhx34, Dip2c, Disc1, Dnajc13, Dram2, Dtd1, Dync2li1, Dyrk1b, Egr1, Ehmt2, Eif3d, Entpd6, Erg28, Esr1,
Eva1b, Ezr, Fam107b, Fam32a, Fbxw9, Fcrl5, Fgd2, Fiz1, Flot1, Rufy3, Fzd8, Gaa, Gab1, Gale, Gfer, Gfus, Gipc1, Gm12168, Gm13237, Gm15784, Gm18180, Gm20458, Gm5590, Gm5637, Gm6055,
Gm6498, Gm7785, Gm7809, Gnb4, Gnpda2, Gstt1, Gstt2, H2aj, H2ax, H2bc6, H4c9, Hdac9, Hmgb2, Hsdl1, Hsh2d, Ifngr2, Ighm, Il16, Inpp4b, Ints15, Irf2, Kcnd1, Kif19a, Klhdc3, Klhdc4,
Klhl22, Klhl26, Kras, Lancl3, Lap3, Lbh, Lrch4, Man1b1, Maob, Marcks, Mcat, Meis3, Mill2, Mmp27, Morc4, Mrpl3, Mrps24, Msh5, Nacc1, Nck2, Ndrg2, Ndufa3, Nek4, Neu1, Niban3,
Nipsnap3b, Noazfp, Nudcd3, Nudt16, Nup50, Nxnl1, Ocel1, P3h2, Patj, Pbx2, Pdia5, Pdia6, Pecam1, Pgam2, Phlpp2, Pip5k1b, Pla2r1, Plekhj1, Plekhm1, Pnkp, Polr3c, Ppif, Prr18, Ptdss2, Ptp4a3,
Rab36, Rap1gap, Rasgrp2, Retreg3, Rex1bd, Rhou, Ric8a, Ripk3, Rnf2, Rps2-ps10, Rps4l, Rps6ka1, Rtl6, Sall2, Scand1, Scarf2, Scml4, Sec31b, Sema4b, Serpine2, Sgce, Shc4, Sipa1, Slc13a3, Slc1a4,
Slc25a42, Slc29a3, Slc39a4, Slc43a3, Slc44a2, Slit2, Smc1b, Snca, Snx2, Spata25, Spata6, Spcs3, Ssr2, Ssu72, St3gal6, Stard3nl, Stbd1, Sting1, Stk39, Sumo3, Sys1, Tbc1d9b, Tbl1x, Tfe3, Tmem222,
Tmsb10, Tnfsf4, Traf4, Triqk, Tspyl3, Tubb2a, Tusc2, Ube2d-ps, Ube2r2, Umad1, Unc13a, Utp23, Vav2, Vill, Wwox, Zbtb34, Zfat, Zfp217, Zfp345, Zfp458, Zfp467, Zfp773, Zfp868, Zfp963, Zfp993

Down-regulated or lower (250):
Hypk, Entrep3, Gm10643, H2-Ab1, Creb3l2, Krr1, Gadd45gip1, Phf2, Pdhb, Casp2, Aga, Naip5, Serinc5, Ulk1, Tnfaip8l3, Eno2, Prdx2, Fbxo21, Dag1, Cbx1, Bcr, Tmem87b, Slc25a17, Ccdc15, Ttc13,
Dimt1, Wdfy1, Asb13, Mid1-ps1, Itk, Aig1, Gm4631, Gnb1l, Polr2b, Klhl32, Gdf15, Peli3, Gng2, Fstl1, Gpaa1, Entpd5, Spryd7, Arhgef12, Nudcd1, Trappc11, Serpinb8, Gm15710, Clock, Ift74, Rab11fip3,
1700030K09Rik, Smim7, Dicer1, Dynlt2b, Zbtb41, Itgb2, Synj2bp, Zfp91, Phf7, Ccdc117, E2f3, Wdr83os, Nckap5l, Eng, Ralgapa1, Lipo3, BC028528, Slc41a2, Zfp275, Mipol1, Orc6, D8Ertd738e, Usp36, H2bc8, Mtmr12,
Cd200r4, Gmps, 2210418O10Rik, Scarb2, Jmy, Gid4, Cr1l, Spmip8, Ptger2, Epn2, Tmem221, Oaz3, Treml6, Slc35e1, Pcgf2, Acvr2b, Map1s, Rhbdd3, Arrb1, Rnf146, Mapk1ip1, Ogdh, Nup93, Stx17, Tex2,
Rapgefl1, Zfp24, Hacl2, Rfxank, Fhip1b, Bod1, Mapre2, Polr3f, B3gnt3, Gm20605, Stab1, Zfp598, Zfp866, Zfp869, Best1, Igf2r, Lck, Plcb4, Erc1, Aph1b, Prps1l3, Mphosph9, Mtus1, Zfp235, Bdh2,
Mat2b, Psg16, Gm17084, Fcho2, Ranbp6, Upf3b, Mettl5, Agl, Jrkl, Clcn6, Gstm2, Eml5, Fcna, Atl1, Raet1d, Klhl3, Trmu, Letm1, Zfp862-ps, Trim59, Nuak1, Tmem38a, Iqgap3, Snx14, Desi2,
Lrpap1, Pan3, Anp32e, Bdh1, Cyb5r3, Man1a2, Kctd17, Entpd1, Alg14, Polg2, Elac1, Blnk, Itgav, Calcrl, Tbce, 2510009E07Rik, Tollip, Pgk1-rs7, Stac2, Gm16042, Cfl2, Tm4sf19, Snx25, Cx3cr1, Garre1,
Zfp672, Entpd4b, Lpar2, Brf1, Brd9, Ptcd3, Ptgfrn, Dnajc18, Cmklr1, Lrrc57, Bivm, Usp1, Fam217b, Lyrm7, Mturn, Mthfd2l, Eif4e3, Ldlr, Ctps2, Zfp966, Npff, Ano6, Taf4, Clip1, Tmem41b,
Ero1b, Pcdhgb6, Per2, Sike1, H6pd, Tmem184c, Zfp970, Gm14421, Aldoc, Arpin, Mfap3l, Creg2, Gm12751, Pdpr, Cacfd1, Fcho1, Mvb12a, Hsd17b14, Bub1, Prss16, Polr3g, Mphosph8, Nr2c2ap, Mterf1b, Abcb4,
Unkl, Cep76, Lpar6, Piezo1, Mcm8, Cyp4f18, Crybg3, Pcdhgc3, Magee1, Usp38, Cdt1, Cask, Glce, Rab4a, Cspg5, Abcb1a, Phf14, Ing3, Etaa1, Izumo4, Runx2, Ogfod1, Cwf19l2, Fto, Mgat5

Set: Mir-23A 27A 24-2 Polarization GSE159762 1
Study: GSE159762
